# Genes Up-Regulated In iSPNs Of 6 Mon HdhQ50 Vs HdhQ20 PMID32681824

Organism: Mus musculus
Source: Enrichr library HDSigDB Mouse 2021
Set type: gene signatures collected for Huntington's disease research
Resource: https://www.hdinhd.org/

Genes (98):
Nudt12, Akirin1, Bud13, Rbm3, Ppp1r2, Coq10b, Pdcd4, Armc7, Sirt1, Hnrnpdl, Dld, Cbfb, Srsf3, Nek6, Psma1, Rasl11b, Toe1, Shisa5, Dock7, Bmpr1b, Ubxn7, Crppa, Nr1d1, Ccnd2, Dclk1,
Tcea2, Patz1, Atg5, Tmem42, Hmgn3, Cln6, Hmgn2, Slc27a1, Id4, Hspa9, Spc24, Gpn3, Mynn, Tbccd1, Memo1, Vps4a, Sub1, Fam98a, Carnmt1, Pwwp2a, Bnip3, Rad18, Rtcb, Gpcpd1, Cibar1,
Tbc1d23, Ciart, Klf9, S100b, Arl16, Lgals8, Cdc42, Hlf, Nus1, Dera, Ube3a, Xrcc2, Fam76a, Usp2, Snapin, Ddx47, Pkia, Abhd14b, Slc7a2, Phyh, Trim56, Hnrnpk, Eya1, Pex2, Bhlhe41,
Ghitm, Naa30, Tor1aip1, B3glct, Cenpq, Arhgap11a, Ccdc184, Scnn1a, Ssb, Srsf5, Hif3a, Cirbp, Mreg, Timm29, Sgpl1, Acyp1, Fus, Slc25a15, Cipc, Bhlhe40, Nr1d2, Nudt4, Gpr146

Study: PMID:32681824
